# CPC006 SW948 6H-prima-1 met-10.0

Organism: Homo sapiens
Source: Enrichr library LINCS L1000 Chem Pert
Set type: genes differentially expressed after treatment with a drug or compound
Resource: https://clue.io/

Up-regulated or higher (52):
ADAM28, ADGRG1, ADRA1A, AK2, ARHGAP28, ARHGEF16, ASAP2, ATXN10, ATXN2L, BNIP1, CBLL1, CCDC59, CCND1, CLN5, COCH, COL4A3, CYP1A2, DICER1, DPF2, DUOX2, EDEM1, EPS15, FAM234B, FERMT2, GTPBP8,
HNRNPH2, HSPG2, HUS1, IDH3B, IFI44, IGHMBP2, IL16, ITGA2B, KAT8, KCNJ12, LDLRAP1, LRPAP1, MYO10, NRXN2, NUP214, ORC1, PATJ, PDS5A, PLEKHH3, PLIN3, PRCP, PRPF4, PRR5, SNHG20, TALDO1,
TANC2, UBR7

Down-regulated or lower (23):
AMZ2 ARRB2 NRG1 CALM1 CUL4A DNAJC4 DYNC2LI1 CHI3L1 ATP6V0E1 ARPP19 LMX1B AMT EXO5 FBXO38 CIB2 COL6A1 TEDC2 ZNF862 GP2 ANK1 ADCK2 ALDH18A1 CAPRIN2
